Organism: Homo sapiens
Source: Enrichr library LINCS L1000 Chem Pert Consensus Sigs
Set type: genes differentially expressed after treatment with a drug or compound
Resource: https://maayanlab.cloud/sigcom-lincs/#/Download

Up-regulated or higher (249):
SYNM, C7, BARD1, LRRC17, CHRNA3, GPC3, PBX3, CEACAM6, HGF, TRIM14, RBMS1, MAP2K6, CAPRIN2, GEM, SMAD1, RCOR1, CYP4B1, ASXL2, F3, CEACAM1, FXYD3, KHNYN, APOA1, TNFSF10, SPINK1,
AUTS2, SORL1, CDH1, LPP, SOBP, PARP4, CKAP4, RAB15, ABCC5, COL15A1, ROBO1, CXCL14, VCL, DPYSL3, APOD, SRD5A1, EPHA3, PLN, NPL, SPOCK1, ACTG2, FBLN1, UGDH, PIK3C2B, NTRK2,
SORD, ISL1, FMO1, PTPRN2, APOA2, GABRP, IL33, DKK1, TGFBR3, SCUBE2, AQP3, TACSTD2, CD93, FRZB, STK39, TRIM32, GRK5, RET, TGFBI, ZEB1, CSRP1, CANT1, CCL2, IFI44L, NPY1R,
CADM1, FOXF1, MFAP4, HELLS, LRP4, KDM5D, PBX1, SEC14L1, MELK, RPS6KA5, GABRE, AKR1B10, EPHB2, NDNF, CPA3, TMED5, F13A1, SCGB1A1, CD99, TYRP1, PCDH9, RBM26, JCHAIN, MYD88, EIF5,
TENT5A, OLFM4, NR2F1, SFRP1, IFIT1, PRR15L, ARHGEF40, ARG2, SLC16A6, DCLK1, ITGA6, SCGB2A2, IFI16, BRCA1, COL14A1, CTSH, PLXNA2, E2F2, AGL, IGFBP5, GDF15, MX2, NID1, CELSR1, ABHD2,
APLP2, IDH1, LIPG, SLIT2, KIF14, ARHGEF3, MTUS1, CRTAC1, DTX4, MBP, KLF5, EDNRA, GNAS, DIO2, DDX42, KANK2, EEF1A2, CST1, TNFRSF21, BTG2, GALT, PRKDC, RGS13, TP63, ANOS1,
DENND1B, HSPB8, SMYD3, LHFPL6, DYRK3, TBX2, MX1, OLFM1, FOXF2, TLE4, SPARCL1, SETD5, PLAT, FN1, LYST, RRM2, ENOPH1, PDK3, MYH11, ADNP, P2RY14, CST4, CEACAM5, MLLT11, ACAD8,
LUM, COL4A6, SCGB1D2, DAAM1, SNTB2, MPZL2, MATN2, A2M, PDIA4, MYLK, LEF1, RPS4Y1, PMP22, TBL1X, LMO3, SLC6A14, SERPINB5, RGS5, EIF4G1, SOX9, ANK2, GPX2, PCMTD2, FGF13, DICER1,
DNMBP, TSPAN8, RBM34, PTPN3, ITGB1BP1, CFD, MTCL1, HOPX, DLC1, SLC24A3, TLR4, NUCKS1, DMTF1, ADD3, ABHD3, C4BPA, TFPI, OAS3, PLEKHA5, INPP5A, LYN, MAF, ADAR, VLDLR, IFI27,
OGN, PDIA6, PTCH1, COL4A5, SELENOP, SERPINA1, ISLR, OAS1, NHERF1, DKK3, CH25H, ZNF516, PDE10A, AEBP1, TBX3, IDE, GSPT2, MGP, DNAJA3, ITPKB, PRKD3, TFF3, HSPA5, RASL12

Down-regulated or lower (246):
AAMDC, ACSF2, ADIRF, AKR1B1, ALDH2, ALDH3B1, ALDOA, ALPL, AMD1, AMOTL2, ANPEP, AOC1, APOC1, AQP8, ARF5, ARHGAP22, ARHGEF28, ARMCX1, ATF3, ATP13A3, ATP5MC2, BAALC, BEX4, BIRC3, BUD31,
CA4, CAPG, CAPZA2, CAV2, CCK, CCL20, CCL4, CCNB1, CCND2, CD177, CD300A, CD40, CD48, CD74, CDK14, CHI3L1, CHST1, CLEC11A, CLN3, CLNS1A, CMC2, COL11A1, COL9A2, COX7A1, CRIM1,
CRYAB, CRYM, CTNND1, CTSD, CXCL5, CXCL8, CYBRD1, DCUN1D4, DCXR, DHRS9, DNAJC15, DOK5, DRC9, DSE, DSP, DUSP2, EDN1, EFEMP2, EFHD1, EFNB2, EIF3G, EIF3I, EIF3L, ELP5, EMP3,
EMX2, ENPP2, ERCC1, ETHE1, EVI2A, FAIM, FGFR4, FOLR1, FOSB, FOSL2, FOXG1, FSCN1, FST, FTH1, FXYD2, FXYD5, GALNT1, GAPDH, GAS1, GAS6, GBA3, GNA15, GNAI1, GOLT1B, GPX1,
GPX4, GSTP1, HAS1, HIGD2A, HSD17B11, HTRA1, IARS2, IER5, IFITM2, IFNG, IFRD2, IFT20, IL15, INHBA, JMJD6, KDELR1, KLF10, KLK11, KRT7, LACTB2, LAT2, LCN2, LEPR, LGALS1, LGALS2,
LRRC15, LSM2, LSM5, LST1, LTBP3, LYRM4, LZTFL1, MAFF, MAL, MAMLD1, MDFIC, MFAP5, MLF1, MMP19, MRPL23, MRPL40, MS4A12, MT1E, MT1G, MT1H, MT1HL1, MT1M, NDUFB7, NDUFS8, NMU,
NNAT, NPDC1, NPR3, NPTX2, NT5E, OLIG2, P4HA1, PABPC4, PCK1, PDK4, PDLIM4, PDZK1IP1, PEG10, PFDN4, PFDN5, PHB2, PIEZO1, PLAUR, PLK2, PLOD2, POLR2F, POLR2H, POLR2I, POLR2L, PPP1R14B,
PPP1R15A, PPP2R3A, PPP4C, PRG2, PTGES, PTX3, PXDC1, PXMP2, PYCARD, RAB13, RABAC1, RBM3, RGCC, RGS1, RGS2, RPS27L, RTN3, S100A7, SATB2, SERPINB2, SIK1, SLAMF7, SLC1A1, SLC25A14, SLC39A8,
SLC3A1, SLC4A4, SLC67A1, SNAP25, SNCA, SOCS2, SORBS3, SPP1, SRGN, SSBP2, SST, STAT4, STAT5A, SULF1, SUPV3L1, TARP, TCEAL9, TFPI2, THBS1, TKTL1, TMEM14B, TNFAIP2, TNFAIP3, TNIP1, TNNT1,
TPI1, TRAF4, TRAPPC3, TRIP6, TSPO, TST, TUFM, TWIST1, UCHL1, UGCG, UQCRC1, UROD, VCAM1, VPS37B, WSB1, XYLT1, ZBED2, ZFAND1, ZIC1, ZNF580, ZYX

Gene list: CX-516
